# Vitamin K4_A549

Organism: Homo sapiens
Source: Harmonizome dataset Tahoe Therapeutics Tahoe 100M Perturbation Atlas
Set type: drug perturbation
Association: gene-drug perturbation associations by differential expression of gene following drug perturbation
Measurement: gene expression by RNA-seq

Vitamin K4 perturbation in A549 cell line (Tahoe Therapeutics)

Increased expression (100):
EFNA5, DOCK5, EGFR, PHLDB2, PDE4D, IGFBP3, THSD4, EHBP1, GRB10, DCBLD2, PDLIM5, SOD2, SLC35F3, AUTS2, AKT3, TNS3, MACF1, DST, RAI14, KCNMA1, VMP1, VCL, UACA, PALM2AKAP2, PAPPA,
HIPK2, DSCAM, ABTB3, EXT1, TFPI, NRIP1, AKAP13, LAMC2, ANO6, RFFL, ZBTB20, PRKCA, NRG1, RIN2, MSN, CEMIP, TNS1, USP47, FNIP1, COPA, NPAS2, GLS2, KYNU, LHFPL2, CAPRIN2,
PITPNC1, PTPRM, TANC2, SRGAP1, KLF7, ARIH1, BTBD10, VEGFA, TBC1D5, CARD16, RAD51B, HMGA2, NR3C1, DAPK1, SETX, PSD3, SAMD4A, MICAL2, TCF12, ZSWIM6, MON2, VPS13B, HIVEP2, ARFGEF1, AGAP1,
ZCCHC7, ASAP1, NTN4, LUZP1, GOLGB1, CRIM1, PDE10A, FMNL2, EIF3A, OSMR, TTC28, KIRREL3, CDC42BPA, KIF16B, MCU, MCL1, IMMP2L, SMURF2, SBF2, CHD9, TPM1, ZFC3H1, VPS13C, SLCO1B3, RABGAP1L

Decreased expression (100):
GAPDH, MT2A, TMSB10, FTL, RPS19, RPLP1, ACTG1, VIM, RPS6, SERPINE1, MT1X, PTMA, EIF1, RPS16, RPL23, RPL19, RPL12, RPL26, TPT1, RPS24, RPS8, KRT81, RPS3, RPLP2, TM4SF1,
RPL28, RPS27A, RPLP0, STC1, AKAP12, RPL37A, RPL35A, EIF4A1, RPS13, PABPC1, RPL32, BASP1, NAP1L1, NDRG1, S100A10, ANXA2, RPL31, S100A6, RPL8, RPS23, RPS29, RACK1, RPL13A, RPS5, IGFBP4,
HSP90B1, RPS11, RPL7A, RPL11, RPL34, PKM, PFN1, RPS17, RPL18, RPS4X, KDM3A, USP3, PGK1, RPL7, LMNA, RPS12, TOP2A, NAMPT, RPL38, RPS21, KLF6, SLC25A37, RPL36A, COXFA4L3, NUCKS1,
RPL37, RPL5, ERO1A, RPL9, ARL6IP1, ENO1, VDAC1, RPL36, TKT, RPL35, RPS25, UBC, KPNB1, MARCKS, NPM1, TPI1, RPL30, RPS14, HSPD1, EEF2, LOC112694756, BTG1, HMGA1, CALM1, RPL27A
